Organism: Homo sapiens
Source: Enrichr library LINCS L1000 Chem Pert
Set type: genes differentially expressed after treatment with a drug or compound
Resource: https://clue.io/

Up-regulated or higher (28):
SHTN1 DBH ZNF93 ZZZ3 ZNRF4 TDRD3 DTNA MAPRE3 ZNF839 DYNC1LI2 ADK FAH ZRSR2 ZP2 LINC03124 ZZEF1 TGFB2 POLR1HASP CTTN ZPBP CDKN1B BAG3 ZNHIT1 ZNF148 ZNHIT3
ABI2 ZNF84 HAVCR1

Down-regulated or lower (34):
- ACTL8 (actin like 8)
- AGL (amylo-alpha-1,6-glucosidase and 4-alpha-glucanotransferase)
- ANKRD7 (ankyrin repeat domain 7)
- AOX1 (aldehyde oxidase 1)
- APBB2 (amyloid beta precursor protein binding family B member 2)
- APC2 (APC regulator of Wnt signaling pathway 2)
- AQP1 (aquaporin 1 (Colton blood group))
- ASGR2 (asialoglycoprotein receptor 2)
- ATP2C1 (ATPase secretory pathway Ca2+ transporting 1)
- CACYBP (calcyclin binding protein)
- CALM1 (calmodulin 1)
- CD47 (CD47 molecule)
- CDC14B (cell division cycle 14B)
- CDC16 (cell division cycle 16)
- CDV3 (CDV3 homolog)
- CEP135 (centrosomal protein 135)
- CLEC4M (C-type lectin domain family 4 member M)
- CLEC7A (C-type lectin domain containing 7A)
- CNOT4 (CCR4-NOT transcription complex subunit 4)
- DOK4 (docking protein 4)
- DRD1 (dopamine receptor D1)
- ELOC (elongin C)
- ENPP1 (ectonucleotide pyrophosphatase/phosphodiesterase 1)
- EPS8L2 (EPS8 signaling adaptor L2)
- GRK3 (G protein-coupled receptor kinase 3)
- HADHA (hydroxyacyl-CoA dehydrogenase trifunctional multienzyme complex subunit alpha)
- KAZALD1 (Kazal type serine peptidase inhibitor domain 1)
- LYRM1 (LYR motif containing 1)
- PGRMC1 (progesterone receptor membrane component 1)
- RAP1GAP (RAP1 GTPase activating protein)
- SH3BP5 (SH3 domain binding protein 5)
- TRAM2 (translocation associated membrane protein 2)
- XBP1 (X-box binding protein 1)
- ZNF862 (zinc finger protein 862)

Set: CPC007 HA1E 24H-BRD-K89009594-10.0
